Gene set: Amsacrine_CHP-212
Species: Homo sapiens
Database: Harmonizome dataset Tahoe Therapeutics Tahoe 100M Perturbation Atlas
Description: Amsacrine perturbation in CHP-212 cell line (Tahoe Therapeutics)
Set type: drug perturbation
Association: gene-drug perturbation associations by differential expression of gene following drug perturbation
Measurement: gene expression by RNA-seq

Increased expression (100):
- DDX1 (DEAD-box helicase 1)
- IGF2 (insulin like growth factor 2)
- VCL (vinculin)
- AKAP12 (A-kinase anchoring protein 12)
- TLE4 (TLE family member 4, transcriptional corepressor)
- NFAT5 (nuclear factor of activated T cells 5)
- EXT1 (exostosin glycosyltransferase 1)
- NRG1 (neuregulin 1)
- FMN1 (formin 1)
- LPIN1 (lipin 1)
- TIMP3 (TIMP metallopeptidase inhibitor 3)
- ZSWIM6 (zinc finger SWIM-type containing 6)
- TRIB2 (tribbles pseudokinase 2)
- PLAT (plasminogen activator, tissue type)
- PRKCA (protein kinase C alpha)
- EEF2 (eukaryotic translation elongation factor 2)
- STAT3 (signal transducer and activator of transcription 3)
- SEPTIN9 (septin 9)
- RBPJ (recombination signal binding protein for immunoglobulin kappa J region)
- ANTXR1 (ANTXR cell adhesion molecule 1)
- MYH9 (myosin heavy chain 9)
- AFF4 (ALF transcription elongation factor 4)
- RNF213 (ring finger protein 213)
- FAM13A (family with sequence similarity 13 member A)
- LSAMP (limbic system associated membrane protein)
- HSP90AB1 (heat shock protein 90 alpha family class B member 1)
- TIMP2 (TIMP metallopeptidase inhibitor 2)
- NPAS2 (neuronal PAS domain protein 2)
- ASH1L (ASH1 like histone lysine methyltransferase)
- FERMT2 (FERM domain containing kindlin 2)
- SLIT2 (slit guidance ligand 2)
- HNRNPU (heterogeneous nuclear ribonucleoprotein U)
- RBFOX2 (RNA binding fox-1 homolog 2)
- RIGI (RNA sensor RIG-I)
- PDE3A (phosphodiesterase 3A)
- MYCN (MYCN proto-oncogene, bHLH transcription factor)
- MEIS2 (Meis homeobox 2)
- PTPRE (protein tyrosine phosphatase receptor type E)
- TMTC2 (transmembrane O-mannosyltransferase targeting cadherins 2)
- ZMIZ1 (zinc finger MIZ-type containing 1)
- PABPC1 (poly(A) binding protein cytoplasmic 1)
- AUTS2 (activator of transcription and developmental regulator AUTS2)
- THBS1 (thrombospondin 1)
- MED13 (mediator complex subunit 13)
- PRKAR1A (protein kinase cAMP-dependent type I regulatory subunit alpha)
- UBR5 (ubiquitin protein ligase E3 component n-recognin 5)
- TLK2 (tousled like kinase 2)
- CSNK1A1 (casein kinase 1 alpha 1)
- FNDC3B (fibronectin type III domain containing 3B)
- MACF1 (microtubule actin crosslinking factor 1)
- PTPN13 (protein tyrosine phosphatase non-receptor type 13)
- SF3B3 (splicing factor 3b subunit 3)
- BCAT1 (branched chain amino acid transaminase 1)
- MSI2 (musashi RNA binding protein 2)
- FAM107B (family with sequence similarity 107 member B)
- PRKCE (protein kinase C epsilon)
- RAD51B (RAD51 paralog B)
- MYO1E (myosin IE)
- HELZ (helicase with zinc finger)
- CDH13 (cadherin 13)
- TPM1 (tropomyosin 1)
- FNDC3A (fibronectin type III domain containing 3A)
- PTPRM (protein tyrosine phosphatase receptor type M)
- KIAA1217 (KIAA1217)
- ATXN1 (ataxin 1)
- ARIH1 (ariadne RBR E3 ubiquitin protein ligase 1)
- MED13L (mediator complex subunit 13L)
- ANKS1A (ankyrin repeat and sterile alpha motif domain containing 1A)
- HIP1 (huntingtin interacting protein 1)
- GLCCI1 (glucocorticoid induced 1)
- TANC2 (tetratricopeptide repeat, ankyrin repeat and coiled-coil containing 2)
- LGR5 (leucine rich repeat containing G protein-coupled receptor 5)
- LRFN5 (leucine rich repeat and fibronectin type III domain containing 5)
- FNBP1 (formin binding protein 1)
- RGS5 (regulator of G protein signaling 5)
- MCL1 (MCL1 apoptosis regulator, BCL2 family member)
- SDK1 (sidekick cell adhesion molecule 1)
- SMAD3 (SMAD family member 3)
- DNMBP (dynamin binding protein)
- PCM1 (pericentriolar material 1)
- HILPDA (hypoxia inducible lipid droplet associated)
- SLITRK6 (SLIT and NTRK like family member 6)
- GLG1 (golgi glycoprotein 1)
- NCOR2 (nuclear receptor corepressor 2)
- LPP (LIM domain containing preferred translocation partner in lipoma)
- HERC4 (HECT and RLD domain containing E3 ubiquitin protein ligase 4)
- TPM4 (tropomyosin 4)
- ADAMTS1 (ADAM metallopeptidase with thrombospondin type 1 motif 1)
- CRH (corticotropin releasing hormone)
- PTPRK (protein tyrosine phosphatase receptor type K)
- BCAS3 (BCAS3 microtubule associated cell migration factor)
- PFKFB4 (6-phosphofructo-2-kinase/fructose-2,6-biphosphatase 4)
- KLF7 (KLF transcription factor 7)
- SMYD3 (SET and MYND domain containing 3)
- SOX9 (SRY-box transcription factor 9)
- LRRFIP1 (LRR binding FLII interacting protein 1)
- LIMCH1 (LIM and calponin homology domains 1)
- STK38L (serine/threonine kinase 38 like)
- AHR (aryl hydrocarbon receptor)
- SIK2 (salt inducible kinase 2)

Decreased expression (100):
HSPA5, RPS24, RPL34, TPT1, RPS19, RPLP1, GAPDH, SCN9A, RPL35A, RPL31, RPS6, RPLP0, SYT1, FTL, RPS17, PTMA, SPAG9, VIM, RPL36, PCDH9, UBE2D3, CADM2, RPL27, RPS12, MMP12,
S100A10, CEP95, NUCKS1, MTAP, TAF1D, SEC23A, CDK6, RPS27L, CD36, SVIL, RPL7, PPME1, SERPINE1, EIF1, RPL32, RPS5, MIB1, RPLP2, DEK, HIF1A, MATR3, PDE4D, CDH2, TM4SF1, RPL36AL,
H3-3B, ANKS1B, HNRNPH1, ACTR2, RACK1, YBX3, RAD21, PSMD12, RPS16, COL1A1, TUBB, TMSB4X, CACNB2, YWHAB, UBC, LAMB3, UBA52, KIF21A, RBM3, SEPTIN2, CTSD, RPS8, VPS35, NME2, RFX7,
FN1, DNAH14, NUP214, NIPSNAP2, GPCPD1, SLC25A6, PPP2CA, CHMP2B, AQR, SIAH1, GAB2, RPL19, PSMB4, SLC8A1, UGCG, RPL30, RPL23, TARS1, CSMD3, TNKS, SERPINE2, MYLK, RPS11, CSDE1, SESN1
